Organism: Homo sapiens
Source: Harmonizome dataset Carcinogenome Chemical Perturbation Carcinogenicity Signatures
Set type: small molecule perturbation
Association: gene-small molecule perturbation associations by differential expression of gene following small molecule perturbation
Measurement: gene expression by L1000 assay

Increased expression (98):
IKBKE, JADE2, DYRK3, CARMIL1, TLR4, MYLK, SNAP25, MAP7, CASP2, STAP2, ABHD6, DYNLT3, SGCB, NFATC4, KCNH4, GNAI1, RBL1, MOK, REXO4, PALS2, ARID4B, INO80D, ADGRD2, TNFRSF1A, CCDC82,
OBI1, CPLX2, FNDC8, KIF18A, FANCC, TPD52L2, STAB2, PRKACG, EMC2, CYCS, RNF167, CPED1, SHCBP1, PUF60, DAO, NEU2, GJB1, CENPO, SLC18A3, MYOG, RGS7, CDC45, AGMAT, COMMD3-BMI1, RPL10L,
NSDHL, TIPARP, ZBP1, GRAMD1B, TPCN1, CCNE2, UFM1, PAOX, PLEKHJ1, RPAIN, CIDEB, WDTC1, CRYBB3, PDE1B, BORCS8, FUT5, DCHS2, IKZF1, SSTR3, ALG3, PGGHG, NECAP2, SPC25, HDAC11, GPR37,
APBA1, TMCC2, NIP7, ARSJ, SLC12A9, FAM204A, MED31, DNA2, ATP6V1B2, KCNQ4, TMEM209, PCDHA10, POC1B-GALNT4, ZNF747, KIAA1614, GPR31, GAA, CENPQ, IL17B, TRPM3, B3GNT4, S100A3, KRT6B

Decreased expression (33):
PCNA, GNAS, CASP7, ST6GALNAC2, NT5DC2, ISOC1, GDF15, LDHD, CCDC86, PPP2R5E, TUBB6, CCNB2, COG2, CDC20, TARBP1, RPS4Y1, NGRN, VDAC1, NVL, MAPK13, DDX3Y, MAP4K4, CNPY3-GNMT, PRCC, SUPV3L1,
RLN1, BOLA2B, COX7A1, TRIM52, ZNF586, CSNK1E, PAK1IP1, IPO13

Set: CRCGN011_HEPG2_24H:F11
DMSO perturbation at 24 h in HEPG2 (Carcinogenome)
